Gene list: 7-Hydroxycoumarin Colistin-Induced Hdac1 Nrf2 GSE150518 3
Species: Mus musculus
Database: Enrichr library RNAseq Automatic GEO Signatures Mouse
Study: GSE150518
Set type: genes differentially expressed between conditions of a GEO RNA-seq study

Up-regulated or higher (250):
Ang, Tmem176a, Lbp, Tspan9, Snx10, Map1lc3b, Fmo2, Cfb, Adm2, Cd302, Pdia4, Myo16, Gpx4, Edem2, Tpm1, Grina, Zmym6, Sat1, Mroh1, Ung, Mpv17, Bex2, Fgg, Uap1l1, C4bp,
Pbxip1, Fndc3b, Saa2, Relb, Pir, Myom3, Igdcc4, Vnn3, Tmem97, B3galt1, Cd14, Gm7694, Smoc1, Gsdmd, Orm2, Tifa, Rpn1, Plekhg5, Xbp1, Lrg1, Gm10177, Cpb2, Plpp2, Icam1, Ikbke,
Clptm1l, Ano10, Crybb3, Gas6, Tnip1, Orm1, Marco, Or10j5, Serpina3f, Sox9, Clcf1, Hcar2, Steap4, Glmp, Srxn1, Cnnm2, Saa3, Mvp, Ddx28, Eif1a, Kdm4a, Tmem184c, Prps1l1, Saa1, Tbc1d24,
Hpx, Cln6, Cp, Cdk4, St6gal1, Fgb, Calu, Arel1, Fetub, Nucb2, Mt2, Ctsa, Slc37a1, Crp, Stat3, Mt1, Sqstm1, Dnase2a, Txnrd1, Sec11c, Ifitm2, Vps13c, Psmd10, C3, Gnat1,
Stap2, Eif2ak3, Kif21a, GM43738, Grn, Lrrc42, Nfkb2, Rasl10b, Susd1, Tmco6, As3mt, Ssr3, Gtf2a2, Ctbs, Nars1, Fermt1, Tnfsf12, Ppib, Nfasc, Creg1, Septin11, Abcc12, Slpi, Arhgef16, Thpo,
Kng2, Ubb-ps, Cox6a2, Serpina3e-ps, Cacna1b, Tceal9, Hsp90b1, AI413582, Tsc1, Fgl1, Fmo4, Bid, Plin3, Tnfaip3, Abcc4, Dlg1, Cstb, Eif6, Sod2, Fuom, Pld1, Sdf2l1, Rras, Cdh3, Appl2,
Serpina10, Tmem176b, Cyb561, Prelid2, Taf15, Lpgat1, Skap2, Tlr2, Nrg4, Chid1, Cpne8, Slc35f5, Itih4, Myo9b, Septin5, Jak3, Nos1ap, P2rx4, Irak3, Cntnap1, Litaf, Prg4, Krtcap2, Lcn2, Psat1,
Ermp1, Itga4, Bbs9, Chi3l1, Itih3, Dnmt3a, Rhbdf2, Tnfrsf1a, Nlrc5, Prtn3, Zfp746, Ccl6, Asah1, Fga, Fbxo31, Unc93a, Eif4ebp1, Surf4, Serpina3n, Pdia3, Spata13, Cxcl1, Nqo1, Slc41a2, Il18bp,
Serping1, Apcs, Myom1, Flot1, Copa, Arpin, Slc35b1, Dnajb11, Rab11fip4, Slc11a2, Pzp2, Itpr1, Gclc, Dnajc12, Map3k14, Ostc, Zmynd8, Rnase4, Gabarap, Zc3hav1, P4hb, Ddost, Isyna1, Slc48a1, Il13ra1,
Cryzl1, Mettl27, Gm379, Bcl3, Hmox1, Hp, Oasl1, Fdps, Calr, Nupr1, Mvk, Morc4, Tgm2, Miox, Zbtb9, Alpk1, Fth1, Fkbp11, Dnajc3, Slc38a5, Pdia5, Il1rn, Ctsz, Nrbp2, Atp11a

Down-regulated or lower (250):
Klf13, Gulo, Tmem131l, Klk1b4, Ppp1r3b, Rilp, Hba-a2, Arl6ip1, Fdx1, Letm1, N4bp2l1, Aadac, Ces2a, Prodh2, Ddah1, Por, Pdxk, Sdha, Sftpa1, Etnk2, Acot1, Hes6, Mcm10, Hba-a1, Cyb5r3,
Cyp2c68, Ugt1a9, Ca14, Cox5a, Nat8f1, Srd5a1, Herpud1, Tsc22d3, Prxl2a, Tpcn1, Ces3b, Hsd17b2, Slc2a2, Stradb, Klf15, Cyp2c50, Scd1, Akr1c6, Mgll, Spc24, Gpat4, Gm8941, Ces1c, Cyp2d10, Ece1,
Cryl1, B4galt5, Hectd2, Hoga1, Snrk, Arhgef37, Ces3a, Slc27a2, Rdh9, Ak2, Upp2, Tmprss6, Gpd1, Mbl2, Sult2a8, Amacr, Atp5f1a, Homer2, Sned1, Hgd, Acss3, Sema4g, Atp1b1, Cyc1, Acy3,
Sdhd, Eno1, Adh1, Acaa2, Glud1, Mafb, Klc4, Ankrd33b, Acsl1, Ttc39c, Ndufa6, Usf3, Smad9, Mycbp, Serpinf1, Hexim1, Rgn, Alad, Hdac11, Abcd3, Zfand6, Ndufa12, Nit2, Cyp3a59, Akr1c20,
Dusp1, Mmp15, Lifr, Uox, Nr2f6, Ndufb10, Hsd3b2, Dhfr, Lpl, Pecr, Fam107b, Acaa1b, Paics, Slc47a1, Hsd3b3, Gpt, Keg1, Acy1, BC029214, Dock8, Thrsp, Acot7, Pygl, Larp1b, Pon1,
Bscl2, Hagh, Nfix, Lipc, Cmbl, Inmt, Nipsnap1, Ido2, Iah1, Ca3, Cyp3a25, Slc37a4, Ngef, Pck1, Aldh7a1, Ghr, Slc16a2, Cyp3a11, Hsd17b11, Aldh3a2, Lrp4, Fkbp4, Cps1, Ptgr2, Fbxo3,
Lactb, Otc, Nfic, Syt3, Ces1e, Gamt, Chn2, Ugt3a1, Foxo3, Ndufc2, Papss2, Lipg, Tob1, Ptprd, Cyp7a1, Ces1d, Rnf152, Dpys, Hpgd, Chrna4, Adh4, Pde3b, Klkb1, Cyp2e1, Grcc10,
Coq8a, Hibadh, Irf2bp2, Ttr, Ehhadh, Gck, Slc17a8, Slc46a3, Itm2b, Slc10a1, Slc29a1, Fastkd1, Cyp4f15, Rbbp4, Nrn1, Tcea3, Ca1, Rab43, Tnfrsf19, G6pc1, Dnase2b, Slc22a30, Rdh16, Cyp4f14, Mettl26,
Etfa, Acbd5, Cyp2d9, Bbox1, Cyp2c29, Gas2, Slc10a5, Dhrs7l, Gm6882, Cyp4a10, Hbb-bs, Akr1d1, Khk, Slc25a23, Ca8, Afm, Ephx2, Tst, Amdhd1, Mtfp1, Tkfc, Mcrip2, Tcim, Pdk1, Aox3,
Akr1c14, Fam149a, Ptms, Pdp2, Uroc1, Aldh4a1, Kynu, Acnat1, Cyp4a14, Sdc1, Pah, Ugt2a3, Shmt1, Atp5f1c, Mme, Slc25a10, Gpd1l, Hpd, Ndrg2, Pipox, Tk1, Ass1, Hlf, Cat, Ptgr3
